Silenced gene: SLC16A8
Species: Homo sapiens
Database: CM4AI KOLF21J CRISPRi Gene Perturbation Atlas, Harmonizome

Up-regulated genes (297):
GPBP1, SUPT6H, CBX4, PASD1, MAFB, CHIC2, IZUMO3, CXCL14, BAAT, TBC1D12, RNF112, H3C13, OR10G3, SUSD5, CLCN1, S100A14, CYP2J2, CACNG2, RNF113B, GPRC5A, CARD6, PTPRQ, RORA, EDAR, UGT1A8,
CD69, CSPG4, MTTP, LMNTD1, PKDCC, FAM177B, STPG4, BCAS1, RNASE4, ZNF841, SCIMP, MGST2, EPN3, XCL1, SCN2B, COQ7, TRIM68, KYNU, LMTK2, CRYGS, CFAP126, VAV1, ERFE, FAM209A, ADCY10,
CHTF8, PRRT1B, AZGP1, NRSN2, GABRR1, PIAS1, CDX4, SEC14L2, DBX2, ABCG8, PSD2, NPHP4, HS2ST1, PLA2G2A, SPACDR, ZFX, PCDHB12, ADAM20, CD160, NKPD1, HRC, OR14A16, YARS1, PKN2, PRR7,
GSTM2, WWOX, YY2, LPAR5, MARK2, C1orf115, CYSRT1, SBSN, CST7, PIWIL1, ZSWIM4, HMGCL, STOML2, RING1, PDZRN4, ENTPD3, GJA5, DPF3, CDH22, CXCL11, CYP2A13, ZNF831, VSTM5, XPO4, PPP1R36,
ALDH1L2, GYPB, HEATR9, AKAP1, UBE2I, C9orf72, TLDC2, UPK3A, IFTAP, PXDN, TBC1D8B, ERVW-1, CCDC78, CENPM, PHACTR3, CRYBB2, HAMP, LRRC26, NWD2, RTEL1, SAA1, SLC2A2, ZNF316, BTBD19, SLC6A20,
CAMK2B, TRPM5, CMPK2, PABPC1L2B, WDFY4, GOLGA8R, SNTN, ADRB2, ENTPD1, C6orf58, ADGRD1, SIGLECL1, NOG, TDRD12, BSX, PLGLB2, LORICRIN, TRPA1, PNMT, FOLR1, NAA40, NOC4L, ADAMTS9, ABHD15, MSMP,
FNDC1, FIBCD1, TSGA13, ACAN, ADAMTSL2, PTPRD, RBM44, LTB4R, ZNF491, IGFL3, CEACAM6, PLAAT4, CEBPE, ABCG5, SH3BP5, MIS12, NLRP3, SPHKAP, PCP4L1, CCDC91, FAM229A, PCDHB10, SLC9A2, THPO, LRIT2,
RNF135, GANC, VN1R2, SP6, PAX5, TTC36, PTGER3, MAP1LC3C, CCDC83, SIGLEC15, RORC, FBXO39, PADI1, RAMP3, EPHA5, SLC27A2, NALF1, SPATA6, FRMD5, P2RX3, KLK6, TSPAN16, TMEM253, FAM9B, VSTM1,
JCHAIN, FPR1, MYO18A, DRC3, GJD2, IRX1, ATP13A4, AGR3, TNFRSF14, SSTR5, NPIPB15, PRSS27, CD53, VASN, CYBRD1, ADGRE5, TNFSF4, TRIM47, NPAP1, CA5A, MRPL37, GPATCH1, PCDHAC2, OR8D4, SERPINA5,
HSD17B13, TGM1, EFCAB3, OR1C1, CTSS, GPR83, LARGE1, MOG, LMNB2, CDKL4, ZNF852, ME1, PSAP, PRPH2, LRRC4C, MS4A15, HNF1B, CTNNA2, NHSL2, CTRB1, GGN, FOXC1, NOD2, PARD3B, TEX29,
TAFA4, ZNF461, PHC3, BRINP2, FETUB, CARD9, BMP8B, RADX, SLC30A10, GAB3, BGN, GH2, TMPRSS11E, MIA, ZMYND15, HUS1B, ITM2A, GPER1, CADPS2, KCNJ9, LHX1, FAM153A, SERPINA11, AKR1B15, KCNH8,
TPH1, UCN, KNTC1, GPBAR1, OPCML, PLGLB1, RBPJL, GPD1L, MGAT4A, ISOC2, PXT1, ZNF385D, GPR68, ETV3L, SORD, TAF7L, PLVAP, IL11RA, PODXL, SPEN, CRYBA4, TMEM191C
